Organism: Homo sapiens
Source: Harmonizome dataset Tahoe Therapeutics Tahoe 100M Perturbation Atlas
Set type: drug perturbation
Association: gene-drug perturbation associations by differential expression of gene following drug perturbation
Measurement: gene expression by RNA-seq

Increased expression (100):
- GBE1 (1,4-alpha-glucan branching enzyme 1)
- MEF2A (myocyte enhancer factor 2A)
- FAM13A (family with sequence similarity 13 member A)
- HSPA5 (heat shock protein family A (Hsp70) member 5)
- FNDC3B (fibronectin type III domain containing 3B)
- AKAP12 (A-kinase anchoring protein 12)
- SEPTIN9 (septin 9)
- SPTBN1 (spectrin beta, non-erythrocytic 1)
- SOS1 (SOS Ras/Rac guanine nucleotide exchange factor 1)
- EEF1A1 (eukaryotic translation elongation factor 1 alpha 1)
- DSCAM (DS cell adhesion molecule)
- VEGFA (vascular endothelial growth factor A)
- LIMCH1 (LIM and calponin homology domains 1)
- PSD3 (pleckstrin and Sec7 domain containing 3)
- NRG1 (neuregulin 1)
- MDM2 (MDM2 proto-oncogene)
- FMN1 (formin 1)
- UBR5 (ubiquitin protein ligase E3 component n-recognin 5)
- TRIO (trio Rho guanine nucleotide exchange factor)
- RPL4 (ribosomal protein L4)
- GULP1 (GULP PTB domain containing engulfment adaptor 1)
- SEC31A (SEC31 homolog A, COPII component)
- HELZ (helicase with zinc finger)
- CSDE1 (cold shock domain containing E1)
- NREP (neuronal regeneration related protein)
- TENT5A (terminal nucleotidyltransferase 5A)
- SLC8A1 (solute carrier family 8 member A1)
- CD46 (CD46 molecule)
- YEATS2 (YEATS domain containing 2)
- SLC6A6 (solute carrier family 6 member 6)
- ADGRG6 (adhesion G protein-coupled receptor G6)
- EXT1 (exostosin glycosyltransferase 1)
- HSPA8 (heat shock protein family A (Hsp70) member 8)
- SMAD3 (SMAD family member 3)
- PDE3A (phosphodiesterase 3A)
- HNRNPA2B1 (heterogeneous nuclear ribonucleoprotein A2/B1)
- MARCHF6 (membrane associated ring-CH-type finger 6)
- NRIP1 (nuclear receptor interacting protein 1)
- IGFBP4 (insulin like growth factor binding protein 4)
- IGF1R (insulin like growth factor 1 receptor)
- GNA13 (G protein subunit alpha 13)
- ESYT2 (extended synaptotagmin 2)
- ATL2 (atlastin GTPase 2)
- SSBP3 (single stranded DNA binding protein 3)
- ARHGEF12 (Rho guanine nucleotide exchange factor 12)
- THSD4 (thrombospondin type 1 domain containing 4)
- YWHAE (tyrosine 3-monooxygenase/tryptophan 5-monooxygenase activation protein epsilon)
- RLIM (ring finger protein, LIM domain interacting)
- SUCO (SUN domain containing ossification factor)
- DPH6 (diphthamine biosynthesis 6)
- NUFIP2 (nuclear FMR1 interacting protein 2)
- PSME4 (proteasome activator subunit 4)
- MEIS2 (Meis homeobox 2)
- UBA6 (ubiquitin like modifier activating enzyme 6)
- WAC (WW domain containing adaptor with coiled-coil)
- NCOR1 (nuclear receptor corepressor 1)
- AKT3 (AKT serine/threonine kinase 3)
- DDX5 (DEAD-box helicase 5)
- ASAP1 (ArfGAP with SH3 domain, ankyrin repeat and PH domain 1)
- RUNX1 (RUNX family transcription factor 1)
- ANTXR1 (ANTXR cell adhesion molecule 1)
- SBF2 (SET binding factor 2)
- RAB1A (RAB1A, member RAS oncogene family)
- PPP2R2A (protein phosphatase 2 regulatory subunit Balpha)
- SNX13 (sorting nexin 13)
- FXR1 (FMR1 autosomal homolog 1)
- PPARG (peroxisome proliferator activated receptor gamma)
- SF3B1 (splicing factor 3b subunit 1)
- BIRC2 (baculoviral IAP repeat containing 2)
- MSI2 (musashi RNA binding protein 2)
- RPL3 (ribosomal protein L3)
- PANK3 (pantothenate kinase 3)
- MXI1 (MAX interactor 1, dimerization protein)
- HERC4 (HECT and RLD domain containing E3 ubiquitin protein ligase 4)
- PDE8A (phosphodiesterase 8A)
- PPP1R15A (protein phosphatase 1 regulatory subunit 15A)
- NBAS (NBAS subunit of NRZ tethering complex)
- ANGPT1 (angiopoietin 1)
- PRKRIP1 (PRKR interacting protein 1)
- EYA1 (EYA transcriptional coactivator and phosphatase 1)
- ASCC3 (activating signal cointegrator 1 complex subunit 3)
- ERRFI1 (ERBB receptor feedback inhibitor 1)
- MACF1 (microtubule actin crosslinking factor 1)
- CD55 (CD55 molecule (Cromer blood group))
- AUH (AU RNA binding methylglutaconyl-CoA hydratase)
- ADARB1 (adenosine deaminase RNA specific B1)
- SMYD3 (SET and MYND domain containing 3)
- USP15 (ubiquitin specific peptidase 15)
- NF1 (neurofibromin 1)
- TET2 (tet methylcytosine dioxygenase 2)
- SMARCE1 (SWI/SNF related BAF chromatin remodeling complex subunit E1)
- PRKD1 (protein kinase D1)
- EWSR1 (EWS RNA binding protein 1)
- ARHGAP32 (Rho GTPase activating protein 32)
- TCERG1 (transcription elongation regulator 1)
- CTNNA1 (catenin alpha 1)
- CALR (calreticulin)
- OGA (O-GlcNAcase)
- PRKDC (protein kinase, DNA-activated, catalytic subunit)
- ZNF292 (zinc finger protein 292)

Decreased expression (100):
- DDX1 (DEAD-box helicase 1)
- IGF2 (insulin like growth factor 2)
- GAPDH (glyceraldehyde-3-phosphate dehydrogenase)
- VIM (vimentin)
- PCBP2 (poly(rC) binding protein 2)
- RPL23 (ribosomal protein L23)
- SYT1 (synaptotagmin 1)
- PTPRD (protein tyrosine phosphatase receptor type D)
- COL1A1 (collagen type I alpha 1 chain)
- VCL (vinculin)
- PABPC1 (poly(A) binding protein cytoplasmic 1)
- AHNAK (AHNAK nucleoprotein)
- EEF2 (eukaryotic translation elongation factor 2)
- HNRNPC (heterogeneous nuclear ribonucleoprotein C)
- SLIT2 (slit guidance ligand 2)
- BPTF (bromodomain PHD finger transcription factor)
- TRIB2 (tribbles pseudokinase 2)
- RPS27A (ribosomal protein S27a)
- NALF1 (NALCN channel auxiliary factor 1)
- TMSB10 (thymosin beta 10)
- RPS6 (ribosomal protein S6)
- GNAS (GNAS complex locus)
- ZSWIM6 (zinc finger SWIM-type containing 6)
- RPL35A (ribosomal protein L35a)
- MAP1B (microtubule associated protein 1B)
- TLE4 (TLE family member 4, transcriptional corepressor)
- NRP1 (neuropilin 1)
- GLG1 (golgi glycoprotein 1)
- RUNX1T1 (RUNX1 partner transcriptional co-repressor 1)
- SPARC (secreted protein acidic and cysteine rich)
- FBXL20 (F-box and leucine rich repeat protein 20)
- ZNF609 (zinc finger protein 609)
- EIF1 (eukaryotic translation initiation factor 1)
- ITGAV (integrin subunit alpha V)
- LRFN5 (leucine rich repeat and fibronectin type III domain containing 5)
- RPS19 (ribosomal protein S19)
- NUCKS1 (nuclear casein kinase and cyclin dependent kinase substrate 1)
- HSP90AA1 (heat shock protein 90 alpha family class A member 1)
- RPLP1 (ribosomal protein lateral stalk subunit P1)
- GATA3 (GATA binding protein 3)
- GLCCI1 (glucocorticoid induced 1)
- CELF1 (CUGBP Elav-like family member 1)
- AUTS2 (activator of transcription and developmental regulator AUTS2)
- PDIA3 (protein disulfide isomerase family A member 3)
- VDAC1 (voltage dependent anion channel 1)
- LPIN1 (lipin 1)
- NFAT5 (nuclear factor of activated T cells 5)
- RPL9 (ribosomal protein L9)
- RPL11 (ribosomal protein L11)
- PTMA (prothymosin alpha)
- DSTN (destrin, actin depolymerizing factor)
- RACK1 (receptor for activated C kinase 1)
- P4HB (prolyl 4-hydroxylase subunit beta)
- BNIP3L (BCL2 interacting protein 3 like)
- DLC1 (DLC1 Rho GTPase activating protein)
- GREM2 (gremlin 2, DAN family BMP antagonist)
- UBC (ubiquitin C)
- MAN1A1 (mannosidase alpha class 1A member 1)
- PLPP1 (phospholipid phosphatase 1)
- POTEF (POTE ankyrin domain family member F)
- ZC3H15 (zinc finger CCCH-type containing 15)
- DCAF10 (DDB1 and CUL4 associated factor 10)
- NDRG1 (N-myc downstream regulated 1)
- TCF7L2 (transcription factor 7 like 2)
- RPL12 (ribosomal protein L12)
- RPL36 (ribosomal protein L36)
- THBS1 (thrombospondin 1)
- BICD1 (BICD cargo adaptor 1)
- RPS16 (ribosomal protein S16)
- TOP2A (DNA topoisomerase II alpha)
- POLR2A (RNA polymerase II subunit A)
- RPL5 (ribosomal protein L5)
- NPM1 (nucleophosmin 1)
- RPL32 (ribosomal protein L32)
- PAWR (pro-apoptotic WT1 regulator)
- UBE2B (ubiquitin conjugating enzyme E2 B)
- MCL1 (MCL1 apoptosis regulator, BCL2 family member)
- RPS12 (ribosomal protein S12)
- RPL31 (ribosomal protein L31)
- RPL34 (ribosomal protein L34)
- TRIP12 (thyroid hormone receptor interactor 12)
- KTN1 (kinectin 1)
- GLI3 (GLI family zinc finger 3)
- RPS25 (ribosomal protein S25)
- MED13L (mediator complex subunit 13L)
- ANXA2 (annexin A2)
- TMTC2 (transmembrane O-mannosyltransferase targeting cadherins 2)
- RPS23 (ribosomal protein S23)
- PRPF40A (pre-mRNA processing factor 40A)
- CCNI (cyclin I)
- LOC112694756 (uncharaterized LOC112694756)
- EXOC4 (exocyst complex component 4)
- CACNA2D1 (calcium voltage-gated channel auxiliary subunit alpha2delta 1)
- RPL28 (ribosomal protein L28)
- ASTN2 (astrotactin 2)
- FERMT2 (FERM domain containing kindlin 2)
- SERBP1 (SERPINE1 mRNA binding protein 1)
- FTL (ferritin light chain)
- FAM193A (family with sequence similarity 193 member A)
- TENM4 (teneurin transmembrane protein 4)

Gene list: Fenofibrate_CHP-212
Fenofibrate perturbation in CHP-212 cell line (Tahoe Therapeutics)
